Gene list: Delamanid_NCI-H460
Species: Homo sapiens
Database: Harmonizome dataset Tahoe Therapeutics Tahoe 100M Perturbation Atlas
Description: Delamanid perturbation in NCI-H460 cell line (Tahoe Therapeutics)
Set type: drug perturbation
Association: gene-drug perturbation associations by differential expression of gene following drug perturbation
Measurement: gene expression by RNA-seq

Increased expression (100):
FN1, FTH1, EEF2, MCL1, IGFBP3, SPTBN1, DDIT4, FLNB, GBE1, CALR, EPB41L3, RPL3, SLC2A3, GPRC5A, PDGFA, FLNA, CRIM1, MYOF, NCOR2, SAMD4A, PM20D1, ESYT2, P4HB, SRRM2, LIMCH1,
HSPA8, TGFBI, RASSF8, MSN, TPM3, PPFIA4, SMOC1, FAM13A, NR4A1, TMSB4X, DYNC1H1, TBXT, COPA, CD109, TRIO, TBC1D8, ITPRID2, RPL7A, CXCL1, PPFIBP1, MYH9, EZR, CTBP2, DST, NFE2L1,
PCBP3, PPP1R15A, TNIP1, TNFAIP3, EIF4B, HIVEP2, CTSL, LAMC1, PDLIM5, ANXA2, B2M, IGFBP6, CDH11, SFTPA2, COL4A6, MAFK, POLR2A, HELZ, KMT2E, MGAT5, CHD1L, UBA6, RPH3AL, EIF4H, STC2,
PTPN12, HSPA9, APLP2, MAP4K4, LAMA5, HOOK2, DNAJC5, ZEB2, ASPH, EIF3A, RPS4Y1, GRAMD1B, PRRC2C, TMX4, SLC16A3, RPN1, LAMA1, ANXA1, P4HA1, SUPT6H, NDRG1, PCBP2, EEF1G, CTIF, DNER

Decreased expression (100):
HSPA5, GAPDH, CD55, TPT1, PDE4D, RPLP1, VIM, RPS24, RPLP0, NAP1L1, RPS6, FTL, RPL34, TFPI2, TXNRD1, RPS8, TMSB10, SMYD3, RPS27A, CYP1B1, RPLP2, S100A6, RPL35A, RPL36A, RPL31,
RPS23, RPL26, RPS21, ASH1L, RPS12, RPL37, SLC25A5, RPS16, HSP90B1, RPL12, PDE10A, NALF1, RPS13, RPS25, PLCB1, RPL39, RPS28, SCD, TAF1D, RPL38, RPS2, S100A10, RPL37A, RPS27, ARID4B,
HSPD1, IARS1, RPL11, RPL27A, PRKN, SLC7A11, PLEKHA5, SRGN, TM4SF1, ZC3HAV1, CANX, DPP10, RACK1, RPS29, JMJD1C, RPS19, RPL9, RPL35, RPL10A, COL8A1, ERO1A, MBD5, RPL30, CLIP1, RPS5,
RPL32, VDAC1, ASTN2, ARL6IP1, RSL1D1, RPS14, EIF1, SPOCK1, NCOA7, NFE2L2, FOXC1, HMGB1, PNRC1, RPL5, RAB10, GNAS, RPS20, RPL23, CADM2, MAML3, NOP58, KIAA0825, IFIT3, TBCA, COL5A2
